# BRD-K19220233_JNK-9L_MCF7_3_h_10_um

Organism: Homo sapiens
Source: Harmonizome dataset LINCS L1000 CMAP Signatures of Differentially Expressed Genes for Small Molecules
Set type: small molecule perturbation
Association: gene-small molecule associations by differential expression of gene following small molecule perturbation
Measurement: gene expression by L1000 assay

Increased expression (36):
- ABCC3 (ATP binding cassette subfamily C member 3)
- SORD (sorbitol dehydrogenase)
- IFI6 (interferon alpha inducible protein 6)
- RGS1 (regulator of G protein signaling 1)
- CRYAB (crystallin alpha B)
- FOLR1 (folate receptor alpha)
- TNFAIP6 (TNF alpha induced protein 6)
- MDFIC (MyoD family inhibitor domain containing)
- CLEC11A (C-type lectin domain containing 11A)
- CPM (carboxypeptidase M)
- EIF5A (eukaryotic translation initiation factor 5A)
- RPL39L (ribosomal protein L39 like)
- GNAI1 (G protein subunit alpha i1)
- GSAP (gamma-secretase activating protein)
- MET (MET proto-oncogene, receptor tyrosine kinase)
- SEPTIN10 (septin 10)
- RARRES2 (retinoic acid receptor responder 2)
- CDH2 (cadherin 2)
- LTBP3 (latent transforming growth factor beta binding protein 3)
- SGCB (sarcoglycan beta)
- CCL20 (C-C motif chemokine ligand 20)
- KHDRBS3 (KH RNA binding domain containing, signal transduction associated 3)
- PLBD1 (phospholipase B domain containing 1)
- TMEM47 (transmembrane protein 47)
- SERPINE2 (serpin family E member 2)
- TBXA2R (thromboxane A2 receptor)
- TMEM45A (transmembrane protein 45A)
- PDZK1IP1 (PDZK1 interacting protein 1)
- 1060P11.3
- PAN2 (poly(A) specific ribonuclease subunit PAN2)
- PACSIN2 (protein kinase C and casein kinase substrate in neurons 2)
- ABHD6 (abhydrolase domain containing 6, acylglycerol lipase)
- STEAP1 (STEAP family member 1)
- VWA8 (von Willebrand factor A domain containing 8)
- CAPN6 (calpain 6)
- CHN2 (chimerin 2)

Decreased expression (42):
GATA2 CCNE2 CDC25A EGR3 BMP7 GPX3 LGALS3 PDGFA NFIL3 PERP POLR1C MAT2A CXCL9 DUSP4 GNAS SPEN OSR2 SLC38A2 TFAP2A JAG1 RPP38 FZD7 MIR22HG BAMBI GATA3
RAB25 SMAD1 SESN1 MCL1 TIPARP TACSTD2 FASTKD5 TGFBR3 ZFP36 TACC2 NXN IER3 DNAJB1 AREG CEBPA TOB1 SOX4
